# vincristine_HepG2/C3A

Organism: Homo sapiens
Source: Harmonizome dataset Tahoe Therapeutics Tahoe 100M Perturbation Atlas
Set type: drug perturbation
Association: gene-drug perturbation associations by differential expression of gene following drug perturbation
Measurement: gene expression by RNA-seq

vincristine perturbation in HepG2/C3A cell line (Tahoe Therapeutics)

Increased expression (100):
AKAP12, SERPINA1, IGF2, ENO1, ERRFI1, DSPP, LDHA, SERPINE1, SAMD4A, RPL3, SVIL, IGFBP1, GBE1, ASPH, APLP2, ITGA2, PLIN2, PLOD2, SERPINA3, HIVEP2, DCBLD2, FAM107B, NDRG1, GAPDH, SPTBN1,
TIMP1, MT2A, HSP90AB1, ATXN1, MYH9, HSP90B1, EEF2, FRMD5, TMSB10, FLNB, KRT18, TPM4, UBC, RPL23, RPL37A, C3, MCL1, P4HA1, KYNU, RPL11, EXT1, GRB10, CANX, LPP, MYL12A,
AGAP1, DTNA, RPS12, BNIP3, ACTG1, EIF1, INSIG2, STC2, ANKRD1, HSPA9, RPS17, TNS1, PITPNC1, PDLIM5, CTSB, HMGA1, MAP1B, ASAP1, PPP1R15A, DDIT4, LRRFIP1, RPS8, RPS4X, P4HB, ABTB2,
ERO1A, BNIP3L, POTEF, PTTG1IP, ERN1, OPTN, ZBTB20, ITGA6, GPC6, VEGFA, DARS1, RPL13A, SEPTIN9, MACF1, RNASET2, RPS21, INTS6, NEDD9, RAB3B, HM13, DST, ACSL5, FOXP1, GSE1, CRIM1

Decreased expression (100):
APOB, GPC3, NKD1, FBF1, TRIM26, ELL2, FNDC3B, FN1, GPAM, VPS54, A2M, ACSL4, EML4, ITPR2, MBNL3, RBM39, VCL, AFDN, CFB, MALT1, RBM25, MDM2, NRIP1, PTCHD4, PTPRM,
FARP1, ITGAV, HIF1A, RRBP1, SESTD1, DLC1, TNFSF14, PSME4, ZNF644, LYZ, PTK2, NFIA, FCHSD2, ARL5A, COBLL1, ITIH2, SLC6A14, VMP1, ABCA5, PTPN12, NT5C2, NCOA7, SLC38A2, ACTN4, TM9SF3,
MTUS1, ARHGAP9, POU2F1, PEG10, EPB41L2, FOXN3, WTAP, DOCK4, SCD, PRRC2C, PTBP3, SOD2, ARL6IP1, WDR43, TUT4, SELENOP, WWP1, ESF1, TNRC6B, LRMDA, PUM2, IGF1R, LPGAT1, CHD6, HP1BP3,
ZEB1, MSI2, MAPK8, TBL1XR1, UBE2D2, SYNJ2, NFATC3, RERE, MATR3, PHF3, LCOR, TGFBR2, SNTB1, CNOT2, TAX1BP1, HLF, CADM1, DYRK1A, NPEPPS, NIPBL, RAD21, WAC, MBD5, EPS8, TLK1
